# CPD002 MCF7 24H-methyl benzethonium chloride-10.0

Organism: Homo sapiens
Source: Enrichr library LINCS L1000 Chem Pert
Set type: genes differentially expressed after treatment with a drug or compound
Resource: https://clue.io/

Up-regulated or higher (121):
BTK, JPT2, CSTF2T, DNMT3L, CACYBP, POLE2, PAX4, DHRS7, ENSA, CENPS, ACTN1, BAP1, CTNS, CALU, EXT1, CREB1, ARID4B, CCR9, IGF1R, CYLD, SLC25A13, CCL25, EEF1E1, PWP1, UNC93B1,
DSG2, CDHR1, ADH5, CASP5, PNP, APBA1, C5, EDEM3, KCTD5, APOO, REG1CP, PRKAG2, DICER1, HINT1, AASS, VWA7, CDH3, SYNGR3, HNF4G, CCDC59, ACTG1, DPT, BTF3, CEP76, EN1,
CGGBP1, C11orf71, HDGFL3, ARID1A, DBP, CHEK1, COL8A2, EHD2, GABRB3, HGD, HOMER2, EPOR, PLCE1, SNU13, PRCP, TMCO1, C2CD5, LMO4, COPS7A, APOE, CDC40, ESR1, TRIM13, ERLIN1, COL1A1,
CXCR4, PSMC6, ICA1, LAP3, CBLL1, FSCN1, CYTH1, DTL, OSGIN1, FAM13B, CARMIL1, CPD, AP2S1, CACNG5, RERE, SYK, FBXL12, ARHGAP33, ABI2, UBQLN2, ARID5B, DOCK6, FAIM, DPYD, ELAVL1,
ATP11B, BHLHE40, NAXD, EZH1, CCDC6, ATP2B1, GZMA, TAF4, FOXC2, PTK2B, ARHGAP35, DBH, DYNC2LI1, CROCC, SMNDC1, HSD17B11, BCKDK, CETN1, FBXO9, ABCA1, SLC27A3

Down-regulated or lower (58):
ABHD2, ADGRE3, ADGRE5, AHNAK, ALDH9A1, ALDOA, AMD1, AP3S2, ARL1, ATOX1, ATP6V1D, ATP8B4, ATP9A, B4GALT7, BBS4, BCL6, CACNG2, CAPN9, CASK, CBFB, CD320, CDC16, CETN3, CHRNE, CLEC1B,
CLSTN1, CMA1, COPB2, CRYBB1, DUSP3, FAM168A, FGF2, FH, FKBP1A, FKBP4, FLJ11292, GFRA3, GRM8, GUCY1A2, H2AC6, IKBKE, IL16, KDR, KIF14, KIFBP, MACF1, MAPK13, MRPS2, NRG1, NTRK2,
PMS2P5, PTK2, RAB11B, SACK1E, SMC4, TAF7L, TGFBR2, TRAM2
